CPC008 PC3 24H-at-csc-18 brd-k01121114-10.0
Homo sapiens, Enrichr library LINCS L1000 Chem Pert

Set type: genes differentially expressed after treatment with a drug or compound
Resource: https://clue.io/

Up-regulated or higher (144):
ABCA5, ABCA6, ABHD2, ACSF2, ACTG1, ADCYAP1, ADH5, ADRA1A, AFTPH, AHNAK, AK2, AKAP13, AKR1B1, AKT1, ALMS1, ANP32A, AP2S1, APEH, APOE, ARHGAP35, ARHGEF3, ASIC2, ASRGL1, ATF1, ATG9A,
ATP2B1, ATXN10, AZGP1P1, BIRC3, C11orf71, C5, CACNA1D, CALU, CAPG, CAPN10, CAPZA2, CAV2, CCDC106, CCHCR1, CCL17, CCL25, CDC14A, CDC25B, CDC40, CDH3, CDHR1, CDKN2D, CENPS, CEP72, CEP76,
CFH, CHEK1, CHRNA9, CLN5, CLU, CNKSR1, CNTN1, COX16, CPA4, CPD, CRCP, CREB1, CRIM1, CRTAP, CTRB2, DCAF10, DCAF11, DDX28, DICER1, DLEC1, DNAI2, DNMT3L, DPM2, ECD, EDEM3,
EMC7, EN1, ENDOU, ENPP1, EPN2, ERLIN1, ESR1, ETV2, EZH1, FBXO9, FOXC2, FOXRED2, FTSJ1, FZD3, GREM2, GRID2, GRM5, GTF2F1, GTF2H2B, HEMK1, HNF4G, HNRNPAB, HSD17B11, HSPH1, IGHM,
IGKC, IL16, ITGA8, JPT2, JUN, KCNK5, KCNMA1, KDM4B, KIF5C, LOXL1, MAIP1, MELK, MIA2, MTMR7, NABP1, NOSIP, NR0B2, OAT, OR2B2, PAX4, PKP3, PLCE1, PPIA, PPIL2, PPP2R5D,
PRCP, PRKAG2, PTK2B, PUDP, RAP1GAP, RBM15B, RERE, SDHAF3, SLC27A3, SMC1A, SNCA, TAX1BP1, TRAPPC3, TRPM3, UBE2C, UBQLN2, UNC93B1, VWA7, YJU2

Down-regulated or lower (80):
FOLH1 DEGS1 GMIP FXYD3 COL5A1 OXCT1 H2AC6 ARL1 PTPRC CRK DPY19L2P2 CENPA CYP2A7P1 CYP2D6 COX6A1 CNOT4 APC2 EGFR CASK ZSCAN18 ATP2A3 CCZ1 EED HLA-DMA BAZ2A
COX5B MAPKBP1 ST6GALNAC2 ZSCAN2 DUSP3 KIFBP ADGRE3 APPBP2 RPL39L CCT8L2 GML AHCYL2 SACK1E DAXX ATRX GUCY1A2 JMJD6 ELMO1 TGFBR2 ATP5MJ CRB1 BABAM2 ALDOA ANKLE2 CLEC1B
HBS1L PPP2R5A CD47 CDC14A ZNF91 COPB2 BTBD7 OR10J1 ZNF10 GM2A PTK2 KNOP1 COL4A6 ACTR5 IL1R1 TIMM17B ZNF862 ASGR2 AMH CDH18 ATP6V0A2 LINC01565 IKBKE ALDH9A1 GFI1B
DTNB SPAG7 GPX7 STAT5B ATP6V1D
